Organism: Homo sapiens
Source: Enrichr library LINCS L1000 Chem Pert
Set type: genes differentially expressed after treatment with a drug or compound
Resource: https://clue.io/

Up-regulated or higher (18):
CDK10 CD86 ATP8B2 INF2 ECEL1 DSG2 APOBEC3G ACBD3 VPS26C COMT C2CD5 MVB12B KRT4 TIMM9 ANGPT2 ASRGL1 NR0B2 GABRR2

Down-regulated or lower (56):
ABCA5, ABCA6, ABCC6, ABCC8, ACAA2, ADAMTS8, AFF1, AK2, ALDH18A1, AMACR, ANK1, AOX1, APEH, ARHGAP33, ATP6V0A2, ATP9A, BTN2A2, CCR1, COPZ1, DLG1, DNMT1, DTX2, EFCAB11, EPAS1, FEZ2,
FMO2, FPGS, HUNK, HUS1, IGSF3, KRIT1, LDLRAP1, MSX1, NPHS1, NPHS2, NRG1, NRXN2, PATJ, PCLAF, PIGH, PRAMEF11, RETREG2, SFRP1, ST8SIA3, STX1A, TASP1, TERF2IP, UCP3, XK, ZNF783,
ZNF787, ZNF79, ZNHIT2, ZNHIT3, ZNHIT6, ZSCAN12

Gene set: CPC014 A375 6H-d3943-10.0
